Screen: Cell-essential genes in KNS-42
Species: Homo sapiens
Database: BioGRID ORCS
Description: Genes with a Scaled Bayesian Factor (BF) greater than 0 were identified as fitness genes (hits) for this cell line in this CRISPR screen. The modified BAGEL analysis computed gene-level BFs by the sgRNAs by averaging them instead of summing them. A 5% FDR threshold was used.
Cells: KNS-42 (Glioblastoma Cell Line)
Setup: Timecourse, 14 Days
Phenotype: cell proliferation
Library: Human CRISPR Library v.1.1 (CRISPRn, knockout, Cas9)
Format: Pool, negative selection
Genes scored: 17995
Analysis: BAGEL
Hit criterion: Score.1 (Bayes Factor) > 0.0
Study: Behan FM (2019), PMID 30971826

Hits (1416):
TBC1D3F, DHDDS, H2BC7, RPL12, RUVBL2, ATP6V0D1, TMA7, GTF2B, EIF3B, RPL19, RPL13, ERVW-1, RPL24, RPS18, SF3B3, RPS29, CCNL1, SNW1, POLR2C, PSMC3, CSE1L, CSNK1A1, ATP6V0C, CKAP5, SRSF3,
MED22, PCNA, SNRPA1, RPL30, PRELID1, TOP2A, DDX56, HSPA9, RPS19, RHEB, RPL17, COPB2, RPS7, SUPT5H, EIF2B2, RPL18A, RPLP2, RPS23, PSMA2, UBA52, SF3B6, NSF, RPS8, RAN, SPDL1,
SEC13, SMU1, SF3A3, MAD2L1, NEDD8, RBX1, LRR1, CPSF3, RRM1, RPLP1, RTF2, HINFP, EIF1AX, VPS28, USP17L5, LCE1E, PUF60, SARS1, RANGAP1, NUTF2, ABCE1, SRP54, SOX2, SNRPG, SNRPF,
SNRPE, SNRPD3, RPS3, RPS28, RPS20, RPS15, RPS12, RPL7, RPL5, RPL37A, RPL34, RPL3, RPL15, RGPD6, PSMB3, PSMA6, PSMA3, PSMA1, PRPF38A, POLR2F, POLR2A, PLK1, PHF5A, PAFAH1B1, NPIPA5,
SNU13, HMGCS1, FAM86B1, EIF4A3, CDC27, BCL2L2-PABPN1, UBL5, THOC2, BANF1, POLD1, PHB2, KIF11, DONSON, AURKB, POLR1F, DYNC1I2, CDT1, RPS4X, ATP6V1A, RPL27A, RPL32, RPL31, RPL23, CDC16, CDK11A,
RPL36, CAPZB, SF3B5, RPSA, EIF3D, CDC23, SRSF1, SNRPD1, POLR2B, ESPL1, ANKLE2, CDC7, CTR9, DYNLRB1, PHB1, PRPF19, NAA50, ANAPC10, PRELID3B, RPS27A, RPL11, RPL6, WEE1, YARS1, CDK1,
KIF18A, CCNK, RPA3, YBX1, MED28, SF1, RPS15A, PSMB2, SCFD1, SRSF2, RPLP0, MAGOH, RPL23A, VCP, RPS16, ERCC3, PSMB5, INTS9, PSMB4, VARS1, KCTD10, LTO1, EIF4E, TRAPPC3, EIF3M,
FAU, EIF3F, ALG1L1P, SEC61A1, SRP19, CENPC, PSMA7, RIOK2, GTPBP4, EEF2, EIF3A, MED11, RBMX, PNN, TSR2, XAB2, OGT, RPS11, CARS1, DTL, XRCC6, RPL10A, COPB1, KIF23, RRN3,
TRIM37, TOP1, ORC6, MCM3AP, MAK16, NUS1, SRSF7, EEF1A1, HSPE1, IGBP1, RSL24D1, POLR3A, MFAP1, TUBGCP3, CENPW, GTF2E2, ACTR10, RPS5, LAMTOR3, INCENP, CRNKL1, DHX9, GINS1, CCT8, PRAMEF6,
CHMP4B, WDR43, CHEK1, LSM5, CCNA2, INTS11, MYCN, TRAPPC8, CTDP1, RPL8, RPAP1, MED6, WDR33, ANAPC1, NIFK, POTEM, HAUS4, POLR2G, KARS1, NCAPG, SUPT6H, CDC42, PLK4, TONSL, H2AC14,
GTF2E1, SMC4, U2AF1, CDK7, NOP58, AAMP, CHMP2A, NUP155, USP39, CCT3, ISCU, ARIH1, LSM4, MED4, MED27, CFAP298, PHAX, CDC20, SPC24, PSMD12, PSMC4, CDK4, CDC123, ELL, MED14,
RPL7L1, CLP1, LSM7, NUP88, POLR3B, ELOB, RPS21, NUP133, CDC5L, PLGLB2, COPS5, NRDE2, UPF2, CENPK, SS18L2, ANAPC2, NAA15, DHX15, TICRR, ANAPC4, LONP1, TSG101, NSA2, PRPF31, ATP2A2,
DDX24, H3C14, RUVBL1, MED30, PMF1-BGLAP, UBE2C, H2BC3, ERH, RPS9, SRBD1, SLU7, EIF3I, MAT2A, LSM2, AQR, MARS1, EIF1AD, SPC25, RPA1, VRK1, LUC7L3, GPN1, NOP56, RHOQ, KRTAP5-10,
FECH, SSU72, EIF2S3, PSMD2, CIAO3, PPP1R12A, BUD31, MED20, NAPA, PSMC6, RPL4, PMF1, CENPM, SNRPD2, HAUS3, EIF3E, MTBP, RPL36A, COPA, PSMB7, PSMA5, PSMC5, ECD, CTNNBL1, HAUS6,
NEDD1, GNL3, DARS1, MED31, TXNL4A, RPL14, H2BC9, PSMC2, PPP1CB, EFTUD2, SUPT16H, RPS14, RPL26, DYNC1H1, IARS1, NDUFC2-KCTD14, RRS1, PABPN1, PLRG1, TUBGCP4, NKAP, UBE2M, MED18, SEC61G, POLR2K,
MTOR, KLF5, SAP30BP, RPL22, UBTF, HNRNPK, BCAS2, KANSL2, CDC73, PGAM4, DDX21, EIF2B5, HMGCR, NSL1, VPS18, CCT7, POLR2L, H3C13, RBM25, IMP3, POLR3H, DDX54, PSMD14, RPL18, NCBP2,
COPZ1, RSL1D1, USPL1, BYSL, RPA2, TUBB, PSMB6, CENPE, RPF2, LSM6, FBXO5, 729574, PRIM1, NUDT21, HAUS5, MEPCE, GPX4, PSMD13, RPL27, RRM2, ATP6V1B2, RPS13, POLE2, CCT6A, SDAD1,
RCC1, GBF1, CHAF1B, SGO1, SF3A2, HAUS1, U2AF2, GARS1, BRF1, DDX3X, DUT, WBP11, ZCCHC9, CCT2, RPS24, EIF2S2, H2BC4, EXOSC9, WDR73, EIF3H, ITGB5, KRTAP4-11, RNF113A, NOB1, PREB,
RAMAC, UTP15, SNAPC2, SRSF11, PSMD11, EBNA1BP2, CENPN, KPNB1, ALG11, EIF1, GABPA, NIP7, POM121C, YAE1, ASH2L, KIN, RPL35A, POLR2I, MZT1, RPS25, EXOSC3, PSMD6, POLR1B, QARS1, COPG1,
RACK1, TPX2, DHX8, MCM6, GINS2, SNRNP200, THAP1, POLR2E, SPRTN, SF3B4, LARS1, ATP1A1, MCM2, TOP3A, TRAPPC11, PWP2, VCY, SNRNP70, INTS4, YJU2, EIF3CL, LSM3, MCM4, NARS1, SFPQ,
ANAPC5, ZCRB1, ITGAV, GTF2A2, SSRP1, PRPF40A, MTREX, PPIL4, PSMD7, CUL3, NUP214, TERF1, TARS1, RPL35, TAF12, POLR1H, DDX18, PPAN, DDX41, SON, POLR1C, RACGAP1, EPRS1, SAP18, MCRS1,
RPS10, KRTAP5-6, RSPH10B2, RPS2, WDR25, CWC22, DDX47, ELOC, ORC1, NAT10, BRI3, DHFR2, TAF10, TMEM183A, RPS6, USP10, EIF3G, SMC1A, POLR2D, RAE1, POLE, EEF1B2, EIF2S1, BRF2, SNRNP35,
MRTO4, EIF3C, TUBA1C, GNL2, PSMB1, ATXN10, WDR70, MIS12, CDC6, HCFC1, UBB, POMP, CCND2, RAD21, INTS2, RPF1, TRIM49D1, HEATR1, DHX36, CCT5, PSMD3, SNRPB, WDR12, LDHA, CLNS1A,
CDC45, GGTLC2, CYCS, CHMP7, LCE2A, YRDC, POLR3E, AP1S2, SF3A1, STX18, MPHOSPH10, SNRNP27, PSMC1, EXOSC4, MED29, RCL1, BRD4, GTF2H2C, NUP160, EIF5, FBL, AHCTF1, RPL13A, ZBTB11, WDHD1,
HNRNPC, LAMTOR2, PAM16, NAA20, NUF2, POTEG, INTS8, AARS1, COX20, YTHDC1, BCLAF1, ETF1, FARSB, NOPCHAP1, KNL1, VIRMA, SIN3A, EXOSC6, MASTL, YWHAE, FCF1, RARS1, RBBP6, ZNF574, PRC1,
DDB1, CPSF2, BTAF1, SMG7, FARSA, CEP192, DR1, CTCF, CDC37, EGR2, CCDC59, NUDT4, KRTAP9-4, HUWE1, MIX23, COPE, EIF5A, PNO1, ZNF705D, PISD, KAT8, NCBP1, SKA2, MDN1, DHFR,
PDCD11, SYVN1, DHX16, RRAGA, SETD1A, GTF2H1, POLR2H, LSG1, H2AC17, ABCF1, RBMXL1, TARDBP, ATP5MG, POLR3F, RBM8A, DDX46, APC, DDX10, BANP, COG3, EIF4A1, BRIX1, PFDN1, SDE2, COPS2,
ACTR2, SLC39A7, RIOK1, PNPT1, HSPA8, AKIRIN2, MED9, RRP12, PRPF38B, PES1, TOPBP1, HMGN2, DCTN5, CRKL, AGAP6, NUP98, MLST8, H2BC8, NPAT, PMPCB, MCM7, LCE2C, PRPF6, SRP68, DDX20,
ACTL6A, SYS1, NVL, ARHGAP11A, CTAG1B, FAM32A, EIF2B3, ZNF335, SENP6, BOP1, POLA2, EXTL3, RPL38, UBE2I, ATP6AP1, CDK9, GGTLC1, CDK6, FERMT2, RABL2A, ARID4B, SMG1, TMA16, DIMT1, UTP20,
ABT1, ERCC2, RAC1, PSMA4, VHL, PNMA6A, ECT2, TRMT112, NOL10, DCTN2, NUP50, CNTNAP3B, ARCN1, BRAT1, TRRAP, AMY1B, TUBGCP6, ATP6V1C1, TAF1B, CHCHD3, DNM2, CHAF1A, TUBG2, DCTN6, ELOF1,
UBE2S, GPKOW, TIMM23, NAA25, WDR1, PSMD1, PDCD7, TCP1, SF3B2, PTPN11, BDP1, SPCS3, FTSJ3, MED21, IFITM3, HMGB3, BMS1, ARMC7, PABPC1, DSN1, RNPC3, PRAC1, PGGT1B, KRTAP4-2, BUD23,
ZMAT2, RPL21, ZC3H13, COG1, ZNG1A, UBA2, RPL28, TAF1, ARHGEF5, PIGY, UTP11, SNAPIN, TRMT11, PRAMEF5, AURKA, EXOSC2, KRTAP5-11, TBL3, SPDYE1, KRTAP4-8, ZNF658, EIF6, DPH3, DDX49, INTS7,
PPP2R1A, OSBP, EIF5AL1, SUDS3, UBE2V1, RNGTT, SMG5, TRAPPC2, RRP1, AZI2, WDR36, THOC5, KRTAP5-1, CCNH, MOB4, AKR1B15, POLA1, ZNHIT6, ARL2, SPOUT1, RAB1A, H2BC15, LTV1, CDC26, DHX38,
PPP1R14B, GOLGA6A, PCBP1, TPI1, UROD, SRP9, ALDOA, SDHC, ZNG1C, ACACA, SART3, GINS4, RNPS1, PDCD6IP, KIF20A, EFNA3, REPS1, POLR1A, UQCRFS1, CSTF3, NOL6, NRF1, TANGO6, SUPV3L1, VCX2,
PPIAL4G, GTF2IRD2B, HAUS7, PPP1R35, RDM1, PFDN2, TUBGCP5, RABGGTB, SLC7A6OS, CELSR2, OCM2, CPSF6, INTS6, XRCC5, SMNDC1, NDC80, RTF1, WDR5, SACM1L, UBR4, ISY1, DNAJA3, RPL7A, UQCRQ, ERBB4,
PPIA, ABHD17A, RABGGTA, CHCHD4, MTRF1L, TOMM40, TIMCC, NFYC, TP53RK, H2AC6, ARHGEF12, ANAPC11, NUCLEOLIN, NOC2L, PPRC1, MCM10, GNG11, C1QTNF5, SYMPK, EXOSC5, CDC40, MRPL36, MFN2, ZNF492, CKS2,
PSMD8, TFB2M, NOL12, NUP93, IPO7, NUFIP1, TLK2, LIN52, KAT7, PIM1, ACO2, FAM168A, TRAPPC4, POLD3, ZZZ3, MED17, TUBG1, ATF4, COX19, VPS25, MED12, TRAPPC1, USP36, LCE1A, PIH1D2,
TAF5, DSCR4, FCER1A, RBM39, UBAP2L, SRFBP1, PTK2, VPS52, GJA1, PAF1, CNOT3, THAP5, DPCD, NDUFA5, TM2D2, ISG20L2, MVK, CASTOR3P, GRPEL1, ACTG1, OLA1, BRAF, INO80C, NOL11, TFIP11,
H2BC11, EIF4B, RPE, MT1E, MAX, KRTAP12-4, DEXI, PA2G4, TTI1, LCE1F, IK, CEBPZ, RBBP5, BUB3, CDCA8, TUBGCP2, MYSM1, DEFB105A, SMC3, DHX30, FBLIM1, PUM2, SART1, TVP23C, NGDN,
DNTTIP2, KRTAP5-3, KIF14, PTPN23, SLC25A3, UFD1, RBBP8, GPS1, ENPP3, INTS3, ARMC10, SLC25A38, LAS1L, KRTAP9-6, CNGA1, DDX5, NCAPH, H3C15, SBNO1, DEFB103B, PPP4R2, CDH2, TIMELESS, DDOST, FAM120A2P,
SRPRA, GPN3, GTF2IRD2, CRCP, SRP72, UQCRH, KRTAP21-1, RRP15, ADH5, ZNF207, EXOC3, CMC2, NAA38, SMC2, YPEL5, TRAPPC5, AKR7A3, PDAP1, MPHOSPH8, ARID2, RFC4, POTEJ, DDX27, NUP62, CHCHD1,
DNAJC8, DDX59, RIC1, KIF4A, MED10, HSBP1, GMPS, MRPS21, GINS3, NELFA, STAT3, PRR5-ARHGAP8, DEFB114, NUTM2F, KRR1, DCLRE1B, FKBP1A, UBAP1, CIT, EIF2B4, OSGEP, CACTIN, NUP205, WDR75, GSTA5,
HJURP, SEH1L, IPO11, ATP6V0B, RBM17, KCNJ9, BTF3L4, SKA3, H2AC4, NELFB, DAD1, SCGB1C1, FSAF1, CDCA5, AFG3L2, TBCD, FMC1-LUC7L2, SLC4A7, ICE1, TBCE, PCBP2, CLEC18B, NFE2L3, TOMM22, RPL26L1,
IPPK, XAGE3, CHMP3, NFYA, HAPLN2, HNRNPA1, U2SURP, POLR1E, NOP14, ZNF830, H2AC12, GNL3L, FAM91A1, H2BC12, SLC25A5, AHCYL1, H2AB3, PTBP1, CITED4, UTP25, H3-4, PSMG3, ANLN, SMARCE1, ARHGEF35,
EIF4H, H4C7, MIS18BP1, NUP43, IGF2BP2, CPSF1, THOC1, LCE2D, IFRD1, GZMA, RBMX2, WDR82, CD3D, MEAF6, SF3B1, POTEE, NUDC, FNTA, EXOSC8, TM9SF2, NDUFB9, GABARAP, SUPT4H1, HAUS2, HTATSF1,
ALG1, MED26, GNA11, RPRD2, PKLR, BUB1B, RIT1, ATP5PD, TBCC, DRD5, ATP6AP2, PPIL2, SRCAP, XPOT, DMAP1, SRP14, ATP5MF-PTCD1, H2AC7, FAM177A1, NCAPD2, DBR1, TAF7, OPA1, TUT1, RBM42,
BAK1, NOP16, ANXA8L1, INTS1, H2AC19, HSPA5, GTF2F2, WNT6, NDUFAF4, ATL2, MTO1, MRPL37, AKTIP, RPP38, POP1, SKP1, NMD3, XRN2, RNF8, PTMA, STRADB, NUP54, RNF4, NLE1, RHOA,
GTF2H5, SPCS2, RAP1B, EEF2KMT, ZRANB2, ESF1, CDRT15, ALG10B, UBE2D3, RABL3, PRPF8, RNF207, AKAP13, FAM50A, HAUS8, STAG2, BAP1, CHERP, H2AC20, CENATAC, CCT4, LAMTOR1, POU5F1, AK4, MRPL47,
EOLA2, ELK1, FGFBP3, SCAF11, USP37, PER2, ADSS2, INTS12, DDX23, ASPM, PTP4A2, RPTOR, MED19, TBC1D10C, WARS1, TTK, PWP1, KRT8, MMS22L, SLC9B1, ACTR3B, COX17, SNAPC1, ZNF141, UBQLN4,
SCG5, VCF2, CRCT1, EIF1AY, BTF3, FCGR1A, RAB31, TEKT4, EAPP, CENPL, PRPF18, HOXA9, NAA10, NPLOC4, GPC1, ZPR1, EIF3K, PDPK1, ADAM11, VTI1B, PLEKHM1, PAK1, COX6A1, SFTA2, PPP1R10,
MLC1, FAR2, CHTOP, COXFA4, BRD2, ATP6V1E1, MRPL35, H2AX, ATP6AP1L, H1-2, SNAPC3, ASB6, COG6, ATP11B, INTS5, MED1, CHMP6, COPS8, EXOSC7, PRPF4, WTAP, CCDC38, PRR13, YWHAZ, H2BC6,
LIN54, BMP2K, TCEAL3, GPHRB, KANSL1, FBXW11, PPM1J, UTP18, MKLN1, INHBE, NDUFB3, AP3S1, SAE1, ANO3, OTOP1, RPL36AL, CIAO2A, ZNF705G, CATSPERT, SOFU1, KRABD4, SUMO4, NOL9, ABCB7, NUDT16L1,
TYRO3, TRIAP1, TRAPPC13, YARS2, TAF2, GTF2A1, MRPL55, RNMT, RALGAPA1, ZNF236, TUBA1B, STIL, RLIM, TTC27, LANCL3, NFYB, MCM3, KRTAP5-8, SMS, EXOC2, PHYHD1, HYPK, MED8, DENR, SRSF10,
NRBP1, MYL12A, FDX2, ARL2BP, USP32, DKC1, ZNF431, ITIH3, PYURF, AMD1, WDR3, C3orf70, VPS54, ZNF320, H2AZ1, WNT1, THOC7, ZNF285, ATP5F1A, KRT86, PRAMEF11, BCL2L12, SEC63, UBE2L3, MARCKS,
DAZL, HOXD13, LGALS9C, PRRC2A, TMEM178A, IGDCC4, KYNU, ITGA1, REV3L, MED23, SCNM1, MSX2, GTF2H4, ABCD3, NELFE, SEC61B, PTTG1, BMPR1A, NHP2, ATF7, SMAD4, BPTF, MTMR1, KIAA1143, ARPC5,
SUGP2, GLE1, NDUFA13, MTFMT, NUP153, NDUFAF8, EXT2, TRIM28, DNAJC10, PTMS, H2AC25, ARHGAP11B, POU5F1B, SLC35B1, RRP9, TELO2, MRPL34, CSNK2B, TOR1AIP2, RANBP1, ARPC3, TMEM184C, POTEI, ZC3H15, POC1A,
GEMIN7, ALDH9A1, EHMT2, DMRTC1, SELENOH, ALYREF, MRPS14, NCAPD3, TGS1, ZNF98, SCAF1, ATP5MGL, ZBTB35, BCCIP, ZNHIT2, METTL14
